Set: Mbd2 KO mouse GSE48653 sample 1051
Species: Mus musculus
Database: Enrichr library Gene Perturbations from GEO
Study: GSE48653
Set type: genes differentially expressed after knockdown, knockout, mutation or overexpression of the named gene
Resource: http://www.ncbi.nlm.nih.gov/geo/

Up-regulated or higher (454):
Slc35b1, Tifa, Ccl5, Ca2, Naaa, Prdm1, Slpi, Cd68, Blnk, Bag3, Hbb-b1, Cisd1, Slc60a1, Tspan4, Tnfaip2, Cybb, Gm19980, Fes, Xdh, Myb, Nsg2, Trem3, Basp1, Erdr1x, Bcar3,
Plac8, Xbp1, Il6, Wfdc21, Rad51, Rab30, Slc40a1, Ciita, Anxa1, Clec4a2, Cst3, S100a9, Derl3, Fcgrt, Ifi202b, Smim3, Endou, Tnfrsf17, Adam9, Elane, Tyrobp, Appl2, Lmo4, Plbd1, Dnajb9,
Ifitm2, Hdc, Slc11a1, Pilra, Rab32, Cd300lf, Cd24a, Syce2, Pycr1, Cfp, Pacsin2, Ceacam10, Dstn, Dynlt1a, Tpst1, Herpud1, Ltf, Mettl9, Slc16a6, Pbk, Ccl3, Rpap3, Fpr1, Hsp90b1, Plin2,
Slc7a7, Edem2, F13a1, Cd74, Vcam1, Enpep, Fcgr3, Kmo, Fcrla, Hspa1a, Ccnb2, Eaf2, Ogfrl1, Tcf19, Spi1, Mef2c, GM19420, Ly6c1, Pira2, Dok3, Ebf1, Mrps12, Ms4a1, Ccr1, Hacd4,
Epx, Alox5ap, Ppic, Tbc1d8, Creg1, Prickle1, 1700097N02Rik, Snrpd1, H2-Ab1, Racgap1, Mmp9, Adamdec1, Klrd1, Jdp2, H2-Ea, Serp1, Slfn4, Pilrb1, Hcar2, Ube2c, Eomes, Gem, Clic4, Klhdc2, Mcm2,
Stmn1, Clec4n, Ccna2, Ms4a6d, Ifitm1, Hacd2, Prtn3, Itm2a, Spry2, Oosp1, Msrb1, Chst1, Fcgr4, Iglv1, Ahsa1, D17H6S56E-5, Taldo1, Pou2af1, Lyn, S1pr5, Mgst1, Adgre1, Plek, Pygl, Sap30,
Zeb2, Igkv8-30, Igkv6-14, Rhob, Cks1b, Tsc22d1, Btk, Ftl1, Unc93b1, Cacna1s, Cd7, Orm1, Hhex, Grn, H1f2, Dntt, Ighg3, Ncf1, Rgcc, Fcer1g, Ccl6, Fn1, Ly86, Itgam, Lrp1,
A630038E17Rik, Mcpt8, Sox4, Klf5, BC028528, Napsa, Atf3, Rfc4, Hlx, Cks2, Vpreb1a, Ptgr1, Fut8, Tpi1, Plcg2, Sik1, Ctsg, Pgd, Hsp90aa1, Elovl6, Prg2, Ckap4, E2f8, Asah1, Traf2,
Pole2, Slc16a1, Lcn2, Lag3, Ncf2, Adgre4, Cdk1, Ap3s1, Mt1, Lyz2, Ngp, Pira1, Ceacam1, Thbd, Cpa3, Cd93, Zfyve21, Nfe2, Fgr, Sfi1, Slc3a2, Reln, Fcgr2b, Klra17, Aif1,
Cd163, Il18, Fos, Rhoq, Il1b, Mrgpra2a, H2-Aa, LOC433053, Camp, Igkv15-103, Lilrb4a, Lyl1, Cd19, Blk, Ddx3y, Fpr2, Alpl, Creb3l2, Chil3, Cd177, Birc5, Cd79a, Flt3, Arg2, Manf,
Plod1, Hck, H2-Eb1, Cd300a, Ier3, Lap3, Pafah1b3, Fcer1a, Nkg7, Igkv19-93, Asf1b, Gzma, Ear12, Psap, Ccl4, Tgfbi, H2-DMb1, Hikeshi, Syvn1, Spic, Gga2, Ecm1, Gzmk, Nacc2, Pirb,
Rps27l, Stip1, Selenom, Cited2, Ehd4, Irf8, Pglyrp1, Spib, Lrg1, S100a8, Fkbp2, Mki67, Trp53inp2, Cd9, Morf4l2, Apobec1, Mafb, Ear3, Fndc3a, Ell2, Pdia4, Ddc, Fgd2, Kctd12, C1qa,
Serpinb1a, C1qc, Adss1, Lst1, Pla2g7, Tgm2, Slc45a3, Igkv4-72, Chil4, Ctsc, Rnf130, Il21, Dram1, Metrnl, Gsn, Ltb4r1, Igkv4-55, Mpeg1, Itgax, Rrm2, Pld4, Sdc1, Cebpd, Igkv12-46, Hba-a2,
Padi4, Emp1, H2ax, Postn, Lgals7, Creld2, Slamf7, Themis2, Fkbp4, Chac1, Tm6sf1, F5, Chi3l1, Skap2, Mt2, Ctsl, Tmed3, Washc4, Ear2, Ddit4, Apobr, Mrc1, Csf2rb2, C1qb, Cela1,
Ahsa2, Sdf2l1, Msra, P4hb, Prg4, Igkv6-23, Prg3, Tcf4, Mmp8, Marcks, Rhou, Pgam1, Rag1, Anxa3, Cacnb3, Ctsh, Scpep1, Cd22, Jun, Lgals3, Klf4, Litaf, Jchain, Tnfrsf13c, Cd14,
Myadm, Hspd1, Crtam, Ccl9, Mmp14, Vpreb3, Cd200, Ifitm3, Cacybp, Clec7a, Igsf6, Igkv6-15, Nuf2, Pkig, Hebp1, Hp, Cycs, Syk, Apoe, Hmgn3, Ly6d, Gns, Ugt1a10, Ssr2, Tfdp1,
Ifi30, Fosb, Mpo, Ccdc88a, Adgrg3, Batf3, Trf, Csf1r, Igkv6-25, Chordc1, Plaur, Gm20747, Klrc1, Cd79b, Mtm1, Hsph1, Sash1, Ostf1, Ly6a, Rgs18, Asprv1, Vpreb1b, Edf1, Plekho1, Ctsz,
H2bc4, Fcna, Lmo2, App, Hspa1b, Ear1, Mrpl20, Cd302, Mertk, Csf3r, Adamtsl4, Ifitm6, Eif2s3y, Lamp2, Uhrf1, Gzmb, Lrrc59, Hmox1, Cadm1, Igk, C3, Alox15, Cebpb, Lyz1, Txndc5,
Hspe1, Pon3, Cd5l, Dusp6

Down-regulated or lower (146):
Sit1, Jak3, Trim13, Pdzk1ip1, Btg2, Batf, Smim48, Ikzf4, Capn3, Iigp1, Gbp6, Gimap4, Mbd2, Arhgef5, Dgka, 2700079J08Rik, Ms4a6b, Casp4, BC094435, Slc7a10, Cish, LOC100048499, Cyp4f18, Ctla4, Irgm2,
Prrt1, Ephx1, Suox, Kcnh2, Zscan2, Slc39a4, Sdcbp2, Gm2897, Icos, Rtf2, Rrad, Gm3373, Shisa5, Pglyrp2, Lpxn, Tnfrsf18, Rnf43, Kcna3, Gimap7, Rab37, P2rx7, Gata3, Ctsw, Armc7, Spock2,
Sapcd1, Atp6v0e2, Sytl1, Xlr4c, Ccr8, Mdfic, Tspan32, Junb, Gimap3, Acsbg1, Sytl2, Tbxa2r, Serpina3g, Ctla2a, Cd200r1, Rarg, Gnb5, Ccr9, Nrp1, Itga7, Dtx3, Arl2bp, Zdhhc2, Isoc2b, Ephb6,
Gbp3, Mxra8, Mgmt, Ces2c, Kcnn4, H2-Q6, Zfp623, Ccl1, Apol9b, Gbp7, Ttc39c, Arl4c, Actg2, 1810009J06Rik, Rnf167, Penk, Csprs, Grik5, Casp1, Ebi3, Rbl2, Tktl1, Gimap6, Cd3g, Dusp7,
Ntn4, Fgf13, Ddx60, Xist, Lfng, Prdm5, Bcl2l15, Nckap1, Mfap1a, Hcst, Gpr34, Ccr6, Slc14a1, Cxcr3, Lta, Ptger2, Trim59, Tnfrsf4, GM2397, Ltb, Lck, Cd96, Rgs16, Tnfsf11, Cxcr6,
Tnfrsf25, Foxp3, Lrig1, Ptger4, AW112010, Tnf, Ifng, Gpm6b, Lclat1, Cd83, Abcb1a, Cd44, Gm6682, Rassf1, Slc22a2, S100a4, Syt11, Gstm4, Fyb1, Slfn8, Izumo1r
